Genes Down-Regulated In HD Fibroblasts Treated With ZFP-C Vs Control GSE127820
Mus musculus, Enrichr library HDSigDB Mouse 2021

Study: GSE127820
Set type: gene signatures collected for Huntington's disease research
Resource: https://www.hdinhd.org/

Genes (1009):
Arpp19, Stat5b, Aagab, Samd3, Bmp2, Vps53, Fchsd2, Csnk2b, Ogfod1, Cmtm6, Mrpl54, Tnip1, Arhgef12, Zbtb2, Erg, Hnrnpab, Srsf9, Kif3b, Mllt11, Ago1, Runx2, Cdk14, Rap2c, Tmem263, Stmn3,
Rfx8, Nt5dc3, Gtf2h1, Rims1, Tmem127, Ipo7, Gas6, Txnrd1, Amd1, Spopl, Sec24c, Ppp3ca, Atp10d, Fkbp14, Rab1a, Enpp1, Slc29a3, Ubqln1, Nedd4l, Pla2r1, Grk6, Aff2, Ly6g5b, Fam98a, Bicd2,
Cul4b, Maged1, Ehd3, Asph, Ddb1, Phldb2, Tor1b, Srrd, Dgcr6, Fus, Cldn12, Dnaaf5, Bbof1, Entpd4, Aqp1, Cxxc5, Sec23b, Set, Hspa5, Myo6, Mak16, Lonp1, Wnt5b, Tmem131l, Trim55,
Seh1l, Col10a1, Mapkapk3, S100g, Rbpj, Itga3, Ssu72, Pi4ka, Pttg1ip, Sprr1a, Anxa10, Lrp8, Bdnf, Ccdc85a, Ankdd1a, Hnrnpul1, Psmd2, Myb, Pus3, Fgfr1, Tcf7, Neurl2, Zfyve28, Glis2, Ssx2ip,
Mtrf1l, P3h2, Rsad1, Irf2bpl, Hivep3, Chmp2b, Atg101, Dlg2, Selenot, Dnaja2, Bivm, Il11, Pitx2, Ghdc, Maz, Vti1b, Wdr1, Psmd3, Ptdss1, Serpinb8, Rab3a, Tpm2, Srsf6, Chn1, L3mbtl2,
Impdh1, Chpf2, Dhcr24, Slc19a3, Fam174c, Bpnt2, Hsph1, Nudc, Mbd3, Slc16a2, Ppp1ca, Scarf2, Capn2, Bmp8a, Mutyh, Mrps24, Eif5b, Cbx2, Gabbr2, Nsf, Ccl2, Chst2, Faap100, Atp11b, Cdip1,
Grsf1, Mbd5, Fndc3b, Cdk5rap2, Plxnb2, Idh3a, Psmd7, Stx6, Ubac2, Pcdh7, Dusp10, Pgm3, Hapln1, Shc1, Stim2, Podnl1, Rab38, Dazap1, Dnttip1, Tuba1c, Tmem41a, Prkacb, Slc41a2, Naaa, Cyrib,
Nxn, Sel1l3, Abhd17a, Mok, Nap1l3, Tmem64, Dnmt1, Ola1, Rnf7, Taldo1, Rbm14, Aco1, Ilf2, Kpna4, Dvl1, Lfng, Txndc5, Sema6d, Mprip, Tmem158, Tasor, Gspt1, Susd6, Kctd12, Slc35d1,
Coro2b, Btbd3, Nucleolin, Pip4p2, Amn1, Hsp90ab1, Npr3, Tmem184b, Prmt6, Arpc2, Fgfbp3, H6pd, Lpxn, Kif26b, Efhd2, Ccm2, Abhd17c, Rad23a, Fen1, Tbc1d20, Anapc5, Ahnak2, Hmgxb3, Ercc1, Gdf6,
Myo5a, Atg9a, Pdia4, Sestd1, Pithd1, Parvb, Rasa1, Pts, Arsb, Itga5, Prkar1a, Prdm8, Sntb2, Epn1, Rrp15, Snph, Spocd1, Gls, Triobp, Nap1l1, Aifm2, Coprs, Hmgcr, Cry2, Trnp1,
Pum2, Terf2ip, Cdr2, Prr27, St6galnac5, Abce1, Sec16a, Qser1, Pemt, Sema7a, Ltbp3, Cbx6, Mab21l1, Efnb2, Setbp1, Stxbp6, Asb13, Tango2, Cfap298, Arhgap18, Acsl1, Smap2, Tedc2, Cnpy3, Ubash3b,
Mcmbp, Ssr1, Bcl7b, Eral1, Hgf, Rps26, Baalc, Usp39, Rhoq, Fbxw5, Gdap2, Mpdu1, Rtf2, Atp1a2, Ykt6, Rnf128, Slc7a11, Dimt1, Nod2, Sgcd, Hmg20b, Dnajc9, Slc33a1, Ppp3cb, Nsun2,
Atad3a, Phactr2, Ccdc22, Npl, Prex1, Cacna1a, Atp2a2, Cnot9, Abhd10, Ints7, Pmepa1, Camk2n1, Shc3, Fam171b, Lrfn5, Mreg, Pdgfd, Farp1, Ppara, Ephb2, Edc4, Ppp6r2, Map1b, Porcn, Nf2,
Slc36a1, Dgcr8, Orai2, Plod3, Gjc1, Slc25a32, Btbd6, Amotl1, Satb1, Gpr137c, Dennd5b, Gclc, Fam234b, Trim8, Angpt1, Map3k20, Smarcc1, Fam20c, Lbr, Plbd1, Bri3bp, Agpat5, Zeb1, Ewsr1, Lrrc8a,
Ctsa, Ints10, Emcn, Rhobtb2, Lasp1, Aurka, Alg2, Pcsk9, Adamts4, Lin54, Neil1, Kxd1, Hnrnpd, Tmem200a, Vps4a, Hsp90aa1, Fbxo9, Icam1, Ece2, Pi16, Zmynd19, Snrpb, St3gal5, Ptp4a1, Tjp2,
Gtf3a, Inpp5a, Tmem63b, Hpcal1, Galnt5, Tex2, Tmem117, Ccdc50, Col6a3, Ppard, Nup188, Slc1a1, Sec61a1, Ppp4c, Rexo2, Sbds, Egr3, Gdpd5, Atp6v1a, Scube2, Tor4a, Ftsj1, Camk2g, Cltc, Dock5,
Hecw2, Lrrc59, Ccni, Negr1, Ror1, Uba5, Bpgm, Arpc5l, Pik3cd, Gulp1, Shtn1, Atxn2, Slain2, Mllt3, Thap11, Tpd52l2, Upp1, Rgmb, Ipo9, Pbx3, Trmt10b, Orc4, Magi1, Il27ra, Morf4l2,
Smndc1, Lpgat1, Ankrd13a, Ttc3, Lacc1, Kif3c, Elovl5, Paqr5, Katnal1, Sec14l2, Smtn, Pde7b, Ptp4a2, Homer2, Hs3st3b1, Sfpq, Ciz1, Atg9b, Ei24, Slc25a17, Man1a2, Atrn, Dnajc5, Ubr7, Schip1,
Laptm5, Arid1b, Stab1, Rhob, Slc25a27, Cxcl16, Mapre1, Cast, Ctnnal1, Timm17a, Psme4, Lman2l, Ap3d1, Otud3, Surf4, S100a16, Dsel, Golga3, Thy1, Ctnnbip1, Tmem245, Fut8, Gatad2a, Jmjd6, Actr2,
Nsmaf, Pthlh, Ric8a, Tdp1, Slc35e1, Fdx1, Thbs1, Wnt2b, Ube2j2, Sh3bgrl2, Dym, Slx4, Strap, Actr3, Aldh3a2, Krtap2-21, Mbnl1, Tceal3, Pcdh19, Pfas, Gorasp2, Ifi30, Sgtb, Eif2ak3, Notch3,
Kif1b, Adora2b, Shisal1, Ampd2, Disp2, Diaph1, Ttl, Ube2s, Per2, B3glct, Vgll3, Cbln4, Gpm6a, Mboat7, Lrrfip2, Pde4dip, Josd1, Mgll, Ppp1r13l, Gabpa, Pgp, Epm2aip1, Gemin5, Tent4b, Hs2st1,
Fam110b, Dcbld2, Micall1, Polr3h, Slc35f2, Zbtb40, Fndc4, Khdrbs1, Hsd17b10, Pds5b, Bzw2, Cul3, Rnf145, Myadm, Macroh2a1, Gnai1, Tnfrsf11a, Prickle1, Snap47, Nelfcd, St3gal4, Phkg2, Prdm10, Ano3, Ina,
Ak1, Cnksr2, Prdx6, Pura, Tmem120a, Mfsd2a, Arv1, Stx1a, Ceacam2, Tmem138, Mamld1, Trib2, Klf16, Ulbp1, Hyou1, Gpsm2, Adam19, Ecpas, Dnajb9, Sik2, Serpinb2, Vmp1, Rflnb, Man2a1, Nek6,
Pabpc4, Egr1, Frmd4a, Hdgfl3, Faap20, Cep131, Dmac1, Ptpre, Ktn1, Cbr4, Slc4a4, Arcn1, Snrnp27, Adrm1, Srp72, Clint1, Pde5a, Arih2, Srsf1, Mrps16, Gpc4, Zfpm2, Enkd1, Ascc3, Mapkap1,
Irs1, Nsfl1c, Peak1, Rbm39, Nav3, Tmod2, Tomm34, Epdr1, Mtcl2, Slc20a1, Cap1, Polm, Slc19a1, Prr7, Mapk1, Poglut2, Plcxd1, Rnf215, Col5a3, Atp13a2, Fam50b, Zbtb18, Nol4l, Tmem150a, Nphp4,
Mxra7, Syncrip, Txndc11, Dip2c, Bace1, Hoxb2, Kcnk6, Eif3i, Phlda1, Gmeb1, Slc26a2, Psd4, Plaur, Lypd6b, C2cd2, Htr2a, Mdn1, Eif5, Mlec, Plxna4, Pcbp2, Ttc13, Rflna, Btf3l4, Atp6v1d,
Cnot6l, Pim1, Nrn1, Urm1, Osbpl11, Stard7, Nr4a1, Sh3bp1, Sfxn5, Usf2, Ophn1, Bloc1s5, Calml4, Dner, Ptpn12, Gtpbp4, Pls3, Gprasp3, Manf, Rptor, Lifr, Tmem183a, Emilin1, Npm1, Wdr26,
Map4k4, Dapk2, Phf20l1, Add3, Stc1, Klhl42, Herc2, Papss2, Gpn1, Bccip, Flnc, Limch1, Qtman, Slc35g1, Lrfn4, Kcnk1, Mrpl35, Sh3bp5l, Cd14, Glipr1, Pcdha1, Wsb2, Cavin1, Cxcl5, Sik3,
Homer3, P2rx5, Hnrnpr, Atp6v0a2, Cited4, Tshr, Rpain, Sec16b, Nr2f2, Hrct1, Ccl7, Plpp5, Atp2b1, Dpf1, Atxn7, Cbx3, Sin3b, Cavin4, Rbbp9, E2f7, Pwwp3a, Mettl9, Spry4, Kdelr2, Niban2,
Rgcc, Pex19, Pygb, Cdh11, Pcsk1, Kif7, Cemip2, Stxbp5, C1rl, Rnf121, Nrp2, Traf3, Serinc2, Sorbs2, Tacstd2, Slc27a3, Psmd11, Pofut1, Abhd2, Vcl, Gpr176, Arl4c, Etv1, Cog2, Pitrm1,
Leprotl1, Arhgef28, Palld, Dnajb4, Tagln, Erbin, Atp6v1c1, Sgf29, Wdr18, Emilin3, Mrps28, Immt, Commd7, Kdm1a, Htra1, Mrpl3, Tuba4a, Gpr153, Ctnna1, Iqcb1, Pdxp, Has2, Rsph6a, Jagn1, Slc38a12,
Syde1, Nol10, Calm1, Stac, Cdr2l, Agfg2, Elavl1, Zfp91, Nqo1, Nop56, Tnfrsf11b, Fgd6, Large1, Tusc1, Ssrp1, Pip4k2a, Coq10a, Zdhhc3, Pfn2, Sipa1l2, Efnb1, Gpc1, Ide, Gnai2, Dyrk2,
Phf21a, Fbxo47, Med27, Mapkbp1, Cep290, Pom121, Ddx39a, Ecscr, Il1rl1, Trappc6b, Itgb7, Hcfc1, Usp22, Edem1, Mical2, Als2, Prrx1, Letm2, Trim2, Ptprk, Ube2e3, Abr, Nrp1, Cped1, Hdac2,
Thap12, Ddx54, Osbpl3, Pdlim4, Ndst1, Larp4, Eif4g2, Lrpprc, Lrrc32, Sorcs2, S1pr3, Prepl, Loxl4, Cxcl14, Tnfsf9, Marchf4, Numbl, Gtf3c1, Srpx, Rhobtb3, Ccny, Il18r1, Fzd7, Pnp, Gse1,
Atpsckmt, Polr2c, Selenoi, Hook3, Ncoa5, Gfpt2, Ptgs2, Ptprb, Daxx, Tox, Phlda2, Cln5, Map1a, Cthrc1, Zmpste24, Hs6st1, Ccdc14, Tubb4b, Stkld1, Zc3h14, Mmp16, Rai1, Vapa, Arf1, Arhgap22,
Extl3, Clcf1, Ptger4, Cd7, Basp1, Timp3, Dync1i2, Tgm2, Serp1, Stk39, Selenov, Nudcd3, Magi3, Pigf, Slc35c1, Ahcyl1, Enc1, Moxd1, Ebp, Rgs4, Ppp1r14c, Pgrmc1, Gsr, Cmklr1, Hmgb1,
Nudt4, Ptpn3, Ppp6r3, Dnah11, Psmc1, Dnajc14, Lamp1, Tnfaip8l3, Taok3, Cachd1, Tacc1, Fzd4, Mat2a, Fam171a1, Inpp4b, Layn, Npas2, Ccdc150, P3h1, Col7a1, Pcyt1a, Furin, Cdk6, Cers2, Nes,
Myh9, Tkt, Tcf3, Fn1, Nectin1, Hdlbp, Cyc1, Syt14, Khdrbs3, Cnot7, Kcmf1, Ppp1cc, Ppm1g, Cript, Ttc14, Spp1, Htt, Lancl2, Hs3st3a1, Ext1, Sema4b, Sdc4, Pgd, Mchr1, Lsamp,
Cct4, Usp13, Ddit4l, Raph1, Qsox2, Unc5b, Nisch, Eftud2, St3gal2, Bcl6, Rnaseh1, Epha4, Ppp1r1c, Copg1, Gmppb, Map2, Arf5, Pitpna, Ifnar2, Amot, Sh2b3, Neto2, Clstn3, Mapk9, Snrpd1,
Srpk1, Irgq, Gak, Tcof1, Mfsd1, Gsta13, Rgs10, Dact3, Ankrd11, Fkbp11, Ranbp9, Dock4, Zfc3h1, Map2k4, Adk, Tceal5, Osbpl8, Cnn3, Elk1, Vdac1, Fblim1, Mkks, Sec13, Acsl3, Gucy1b1,
Mfap3l, Ptger2, Wasf3, Tax1bp3, Dolpp1, Hspb8, Ptbp1, Ifrd1, Cdca4
